Organism: Homo sapiens
Source: Enrichr library LINCS L1000 Chem Pert
Set type: genes differentially expressed after treatment with a drug or compound
Resource: https://clue.io/

Up-regulated or higher (21):
MBNL1, MPP3, IPO7, IL16, FAM234B, ADH5, CDK16, DDX31, KIR2DS5, NRIP3, HINT1, HTATSF1, ARFIP1, OGDH, DICER1, CYTH1, KIAA0753, CBLB, PPP1R17, ATP2B2, ABHD5

Down-regulated or lower (33):
- ABHD11 (abhydrolase domain containing 11)
- ARHGAP35 (Rho GTPase activating protein 35)
- HNRNPH2 (heterogeneous nuclear ribonucleoprotein H2)
- ATF1 (activating transcription factor 1)
- CYP2A7 (cytochrome P450 family 2 subfamily A member 7)
- CLN5 (CLN5 lysosomal BMP synthase)
- CCND1 (cyclin D1)
- CCL17 (C-C motif chemokine ligand 17)
- TBC1D1 (TBC1 domain family member 1)
- GNG5 (G protein subunit gamma 5)
- ANXA2P1 (annexin A2 pseudogene 1)
- TGFB2 (transforming growth factor beta 2)
- HLA-DOA (major histocompatibility complex, class II, DO alpha)
- GRIN1 (glutamate ionotropic receptor NMDA type subunit 1)
- DIPK2B (divergent protein kinase domain 2B)
- NUP93 (nucleoporin 93)
- ARHGAP28 (Rho GTPase activating protein 28)
- PLS1 (plastin 1)
- CLINT1 (clathrin interactor 1)
- C5 (complement C5)
- MAPKBP1 (mitogen-activated protein kinase binding protein 1)
- TNFRSF9 (TNF receptor superfamily member 9)
- HNRNPH3 (heterogeneous nuclear ribonucleoprotein H3)
- BRCA1 (BRCA1 DNA repair associated)
- AK2 (adenylate kinase 2)
- CRB1 (crumbs cell polarity complex component 1)
- FMO2 (flavin containing dimethylaniline monoxygenase 2)
- BABAM2 (BRISC and BRCA1 A complex member 2)
- P4HA2 (prolyl 4-hydroxylase subunit alpha 2)
- DNMT1 (DNA methyltransferase 1)
- ALDH3A1 (aldehyde dehydrogenase 3 family member A1)
- ODR4 (odr-4 GPCR localization factor homolog)
- AHCYL2 (adenosylhomocysteinase like 2)

Gene set: CPC011 PC3 24H-halometasone-10.0
